Organism: Homo sapiens
Source: Harmonizome dataset LINCS L1000 CMAP Signatures of Differentially Expressed Genes for Small Molecules
Set type: small molecule perturbation
Association: gene-small molecule associations by differential expression of gene following small molecule perturbation
Measurement: gene expression by L1000 assay

Increased expression (106):
- NOVA1 (NOVA alternative splicing regulator 1)
- SPINT2 (serine peptidase inhibitor, Kunitz type 2)
- TRIP6 (thyroid hormone receptor interactor 6)
- BEX1 (brain expressed X-linked 1)
- SPATA20 (spermatogenesis associated 20)
- BTG2 (BTG anti-proliferation factor 2)
- DUSP5 (dual specificity phosphatase 5)
- MYL1 (myosin light chain 1)
- MEF2C (myocyte enhancer factor 2C)
- PRAME (PRAME nuclear receptor transcriptional regulator)
- KLF4 (KLF transcription factor 4)
- CRYBG1 (crystallin beta-gamma domain containing 1)
- PDCD4 (programmed cell death 4)
- ACTC1 (actin alpha cardiac muscle 1)
- NRN1 (neuritin 1)
- ANK3 (ankyrin 3)
- DDB2 (damage specific DNA binding protein 2)
- IMPDH2 (inosine monophosphate dehydrogenase 2)
- SPINK2 (serine peptidase inhibitor Kazal type 2)
- CELF2 (CUGBP Elav-like family member 2)
- TPD52L1 (TPD52 like 1)
- TBC1D9 (TBC1 domain family member 9)
- OLFM4 (olfactomedin 4)
- MVP (major vault protein)
- DSC2 (desmocollin 2)
- ERBB3 (erb-b2 receptor tyrosine kinase 3)
- AREG (amphiregulin)
- CTSL (cathepsin L)
- GADD45A (growth arrest and DNA damage inducible alpha)
- CLCA2 (chloride channel accessory 2)
- KRT14 (keratin 14)
- EGR1 (early growth response 1)
- NT5E (5'-nucleotidase ecto)
- CLDN4 (claudin 4)
- IER5 (immediate early response 5)
- FOSB (FosB proto-oncogene, AP-1 transcription factor subunit)
- RPS27L (ribosomal protein S27 like)
- CCL8 (C-C motif chemokine ligand 8)
- RPS4Y1 (ribosomal protein S4 Y-linked 1)
- ERBB2 (erb-b2 receptor tyrosine kinase 2)
- NEAT1 (nuclear paraspeckle assembly transcript 1)
- CXCL9 (C-X-C motif chemokine ligand 9)
- MXI1 (MAX interactor 1, dimerization protein)
- KLF5 (KLF transcription factor 5)
- PSAP (prosaposin)
- AIM2 (absent in melanoma 2)
- CDK19 (cyclin dependent kinase 19)
- VDAC1 (voltage dependent anion channel 1)
- PLEKHA5 (pleckstrin homology domain containing A5)
- PAN2 (poly(A) specific ribonuclease subunit PAN2)
- NOP53 (NOP53 ribosome biogenesis factor)
- FDXR (ferredoxin reductase)
- GRN (granulin precursor)
- RPL22 (ribosomal protein L22)
- TRAPPC6A (trafficking protein particle complex subunit 6A)
- PLK2 (polo like kinase 2)
- CAMK2N1 (calcium/calmodulin dependent protein kinase II inhibitor 1)
- SH3BGRL (SH3 domain binding glutamate rich protein like)
- SMAD3 (SMAD family member 3)
- AMIGO2 (adhesion molecule with Ig like domain 2)
- OSR2 (odd-skipped related transciption factor 2)
- TCEAL4 (transcription elongation factor A like 4)
- CDKN1A (cyclin dependent kinase inhibitor 1A)
- TNNI2 (troponin I2, fast skeletal type)
- STOM (stomatin)
- CCNG2 (cyclin G2)
- H2AC6 (H2A clustered histone 6)
- FHL2 (four and a half LIM domains 2)
- FOSL1 (FOS like 1, AP-1 transcription factor subunit)
- POLD4 (DNA polymerase delta 4, accessory subunit)
- MBNL2 (muscleblind like splicing regulator 2)
- APOD (apolipoprotein D)
- SESN1 (sestrin 1)
- MYO6 (myosin VI)
- MTUS1 (microtubule associated scaffold protein 1)
- RNF128 (ring finger protein 128)
- PRR7 (proline rich 7, synaptic)
- FAM3C (FAM3 metabolism regulating signaling molecule C)
- EIF4B (eukaryotic translation initiation factor 4B)
- DCLK1 (doublecortin like kinase 1)
- TRIM22 (tripartite motif containing 22)
- LRP10 (LDL receptor related protein 10)
- GSTM3 (glutathione S-transferase mu 3)
- TXNIP (thioredoxin interacting protein)
- TACSTD2 (tumor associated calcium signal transducer 2)
- ST6GALNAC2 (ST6 N-acetylgalactosaminide alpha-2,6-sialyltransferase 2)
- ESR1 (estrogen receptor 1)
- TYMS (thymidylate synthetase)
- CIRBP (cold inducible RNA binding protein)
- GAA (alpha glucosidase)
- ITGB5 (integrin subunit beta 5)
- SLC39A6 (solute carrier family 39 member 6)
- DDIT4 (DNA damage inducible transcript 4)
- CKM (creatine kinase, M-type)
- NEFL (neurofilament light chain)
- CDK5RAP3 (CDK5 regulatory subunit associated protein 3)
- VTCN1 (V-set domain containing T cell activation inhibitor 1)
- ZMAT3 (zinc finger matrin-type 3)
- BTG1 (BTG anti-proliferation factor 1)
- MTA1 (metastasis associated 1)
- NAV2 (neuron navigator 2)
- 1060P11.3
- AMDHD2 (amidohydrolase domain containing 2)
- CTSH (cathepsin H)
- LETMD1 (LETM1 domain containing 1)
- GSN (gelsolin)

Decreased expression (86):
AGT AKR1C1 AKR1C2 AKR1C3 ASNS ATAD2 BPHL C3 CA2 CASP1 CBR1 CCL20 CCNE2 CD58 CDC6 CETN2 CFB CHEK1 CHI3L1 CKB COL1A1 COL3A1 COL5A1 COL9A3 CPA3
CXCL5 DSCC1 EIF1AX FABP5 FBLN1 FN1 FOXF1 GAL GINS2 GOLT1B GPM6B GTF2A2 GUCY1A1 HAT1 HIGD1A HP HPRT1 ID1 IMPA2 IQGAP2 ITM2A KLHL7 LEF1 LTF MCM6
NAE1 NDUFA6 NIBAN1 NQO2 NR2F1 PDE8A PDGFRA PDLIM1 PDZD2 PHGDH PLCXD1 POLE2 PRDX2 RAD51C RASIP1 RGCC SCML1 SERPINA1 SERPINE2 SLC1A3 SLC25A14 SNRPB SOD2 SOSTDC1 SPINK1
TAGLN2 TCTN1 TF TFRC TIPIN TMEM126B TMEM204 TPPP3 TREM1 VCAN XIST

Set: BRD-K42436189_AZ20_MCF7_24_h_3.33_um
